Gene set: GBF1
Species: Homo sapiens
Database: Harmonizome dataset LINCS L1000 CMAP CRISPR Knockout Consensus Signatures
Description: golgi brefeldin A resistant guanine nucleotide exchange factor 1. This gene encodes a member of the Sec7 domain family. The encoded protein is a guanine nucleotide exchange factor that regulates the recruitment of proteins to membranes by mediating GDP to GTP exchange. The encoded protein is localized to the Golgi apparatus and plays a role in vesicular trafficking by activating ADP ribosylation factor 1. The encoded protein has also been identified as an important host factor for viral replication. Multiple transcript variants have been observed for this gene. [provided by RefSeq, Dec 2010] (NCBI Entrez Gene Database, 8729)
Link: https://ncbi.nlm.nih.gov/gene/8729
Set type: gene perturbation
Association: gene-gene associations by differential expression of gene A following perturbation of gene B
Measurement: gene expression by L1000 assay

Increased expression (250):
S100A8, AREG, RPS4Y1, PCNA, GPNMB, GRB7, GREM1, FABP4, CRYAB, SLC25A46, KRT14, SPARC, S100A9, KRT5, S100P, PERP, MFAP5, CEACAM5, HSPA1A, AKR1B10, CSTA, TCN1, SPRR1B, CXCL14, DSP,
CD36, CXCL8, DHDDS, GNG11, TRIM29, JCHAIN, FN1, MAF, SERPINB5, NNMT, ATF3, ECM1, BHLHE41, RGS1, DERA, EIF1AY, KRT6B, JUP, S100A7, BEX4, LOX, COL11A1, ITGA6, GPX3, LUM,
NPIPB3, ADM, CEACAM7, CEACAM6, NRN1, IGFBP6, TFPI2, DCN, TIMP3, SPRR1A, ATP8B1, FBLN2, HK2, H2AC6, PKP1, YPEL5, APOLD1, MAP1LC3B, CLC, PPL, QPCT, ACKR3, THBS2, KRT15, KDM5D,
CTSK, BAG1, LYPD3, GNAS, ADIPOQ, DSC2, SLC2A1, AQP1, C14orf132, MAFB, SPINK5, AHNAK2, MREG, HERC6, GARRE1, SLC6A14, CXCL12, HIGD1A, ELANE, IGF1, FTH1, CA2, ASPN, IDH3B, S100A14,
UCHL3, IL1RN, RASA4, ZNF185, NUPR1, HLA-DQA1, LXN, OAS1, TASP1, CHAC1, CALML3, CCNB1, GJA1, H2BC5, CDH13, VAMP8, COX7A2, SEMA6A, NR4A2, TXNDC9, SLC31A2, SSPN, IFI6, TECR, LYZ,
SH3YL1, TNIP1, CPA3, ZNF91, RHCG, MME, IGLL1, POSTN, MX2, PGAP3, MAL, GSDMB, ELF3, CMPK1, ADH1B, SPRR3, CHI3L1, MBD2, GMDS, INHBA, LAMTOR3, GARS1, ISG20, MPO, MXRA5,
BCAS2, SPINK1, FAM162A, RCAN1, CLCA2, AQP3, MUC5B, MAB21L2, DSG3, DPP8, SLC30A1, FAM13A, NPY1R, ZNHIT1, CRCT1, TUBB2A, PSCA, COX7A1, GPR137B, HSD17B4, CRISP3, ATF4, TP63, GUSBP3, MITF,
LY96, TCIM, ELF1, CRNN, CLEC3B, CYP27B1, BBOX1, SPRR2B, SORBS1, HAT1, POU2AF1, PDZK1IP1, PER2, RAB5A, ZC3H15, GPI, SEC31A, TFF1, CNOT4, EIF3G, SAR1A, SCGB2A2, CTSV, ITIH5, FBLN1,
EIF5A, MMP3, DLD, EPS8L2, ZNF264, CNN1, RGCC, PLIN1, TSPO, TUFT1, MIR22HG, SDC1, RGS2, MT1X, SKIC8, RSAD2, YBX1, SIK1, MUC5AC, CKS2, RRAGC, RPS27L, SPINT1, OSBPL2, FGB,
GTF2H3, GLA, ALG5, CA12, SEC11A, CASP2, RARRES2, RNF125, SCD5, CLTB, GRIA2, KRT6A, OSER1, RGS13, VCAN, JAG1, TNFRSF21, AOC3, PPA2, KRT16, HACD2, KRCC1, PGRMC2, MET, GLRX

Decreased expression (250):
PEG3, DLK1, XIC, RNPS1, STK10, NEFH, CD8A, SLC5A6, SERPINA3, DPYD, POLE2, ALDH1A2, ADORA2B, ALDH1A3, CNPY3, CSRP3, ARID4A, TIMP1, INPP5A, MYBPC1, RTN2, CCL5, NPTX2, MEX3D, LMNB1,
KIF20A, GNAO1, EMP3, NRGN, ITGA4, GSTA1, SMC1A, PEG10, BCHE, CDC42EP4, LAPTM4B, SPRY2, SYT1, CPVL, SPRY4, RHOB, SNX10, DHRS2, TSPAN7, C1orf115, C7, ADGRG2, TRIB2, NELL2, SLC1A3,
SERPINA5, GSTM3, PRKCB, F13A1, IL13RA2, CDC42EP3, EFHD2, MAOB, KCTD12, TMSB15A, GREB1, NKX3-1, TYMP, SOBP, CKM, NES, RGL1, CNN3, SCGB1A1, SPEN, ALB, EFHD1, HIC2, LMNB2, ANXA6,
LGALS13, PSD3, RAP1GAP, GNA11, TRIP13, ADGRE1, GPR88, PAK1, TTN, GUCY2C, NR2F2, CHN2, MYL1, GAB2, CAMKK2, FXYD6, SIX2, GPR37, SERPINA1, ATAD2, CUX2, NHS, COL4A5, RAB20, NR2F1,
KANK2, MFHAS1, APOA1, ADCY9, MAP3K5, CBX6, NBPF10, RAD23B, USP13, TARP, SCUBE2, P2RX4, SMAD3, SMCHD1, ACP6, TBC1D9, PARM1, SRC, DKK1, PDGFC, SCARA3, SLC15A2, NRIP3, GZMA, NCKAP1L,
CCR7, FAM169A, EGFR, ATP2B1, SRRM2, RHOBTB3, TLR4, RPA2, CYP3A4, SMURF2, SLC47A1, ENC1, PLIN2, THAP12, TEAD4, SLN, FAIM, KLRK1, GLG1, IQGAP2, NPY, PSTPIP2, PBK, TDO2, BASP1,
PBX3, MB, PGC, FGR, FGL2, PPM1H, FCGBP, SERPINF1, SIRT3, POLRMT, GATA6, TNNC2, BCAT2, LAMP5, NUDT11, ATP8A1, BUB1B, FASN, COTL1, CHD9, NCAPD3, IRF8, HOXA5, ALDH3A2, AZIN1,
IL27RA, FAM216A, PRPF19, EMX2, CHKB, NDP, AP2B1, SPARCL1, CCR1, GZMK, SERPINH1, FAM234B, IGF2BP3, IFITM2, SACS, EHBP1L1, KIF14, MYRF, SFTPC, SKP2, ADGRA3, NFIC, CAPZB, WWTR1, NAV3,
PCF11, QDPR, ATP1A1, LUC7L3, ARPP21, INSL3, BTBD2, SEPTIN9, SPRED2, CELF2, ARID1A, AP2A2, CDC42BPB, RNF19B, NUP85, CCL4, RXRA, SPC25, LYN, ACTN2, PRF1, CTNNAL1, CA11, KLHL41, TNNT1,
PIP4K2A, SUB1, MPP1, SERPINB6, C1QA, PLOD1, CLU, RELB, FAM3C, TMEM158, MEIS2, NXF3, CTBP1, BEX1, GYG1, KLHL23, APOBEC3G, KLK2, ZBTB18, ITGB2, EPHA4, GUCY1B1, DOCK10, TGM2, MAP2K6
